Set: BRD-K10882151_BO2 (inhibits RAD51)_SKM1_6.0_h_40.0_um
Species: Homo sapiens
Database: Harmonizome dataset LINCS L1000 CMAP Signatures of Differentially Expressed Genes for Small Molecules
Set type: small molecule perturbation
Association: gene-small molecule associations by differential expression of gene following small molecule perturbation
Measurement: gene expression by L1000 assay

Increased expression (100):
- CSRP1 (cysteine and glycine rich protein 1)
- VCAM1 (vascular cell adhesion molecule 1)
- GAL (galanin and GMAP prepropeptide)
- CXCL14 (C-X-C motif chemokine ligand 14)
- 1060P11.3
- SLC7A11 (solute carrier family 7 member 11)
- JUN (Jun proto-oncogene, AP-1 transcription factor subunit)
- H1-2 (H1.2 linker histone, cluster member)
- SLC2A6 (solute carrier family 2 member 6)
- PCK2 (phosphoenolpyruvate carboxykinase 2, mitochondrial)
- SERPINI1 (serpin family I member 1)
- TSC22D3 (TSC22 domain family member 3)
- CXCL8 (C-X-C motif chemokine ligand 8)
- IGHM (immunoglobulin heavy constant mu)
- DENND2D (DENN domain containing 2D)
- PTX3 (pentraxin 3)
- ADIRF (adipogenesis regulatory factor)
- TNFAIP6 (TNF alpha induced protein 6)
- FCGBP (Fc gamma binding protein)
- SCD (stearoyl-CoA desaturase)
- PLIN2 (perilipin 2)
- PMAIP1 (phorbol-12-myristate-13-acetate-induced protein 1)
- PLOD2 (procollagen-lysine,2-oxoglutarate 5-dioxygenase 2)
- SQSTM1 (sequestosome 1)
- ADCY2 (adenylate cyclase 2)
- CLEC5A (C-type lectin domain containing 5A)
- SLC5A3 (solute carrier family 5 member 3)
- CLIC4 (CLIC family member 4)
- CCL2 (C-C motif chemokine ligand 2)
- SDC4 (syndecan 4)
- PRDX4 (peroxiredoxin 4)
- CD55 (CD55 molecule (Cromer blood group))
- ASNS (asparagine synthetase (glutamine-hydrolyzing))
- CHI3L1 (chitinase 3 like 1)
- FKBP11 (FKBP prolyl isomerase 11)
- HSPA1A (heat shock protein family A (Hsp70) member 1A)
- CLDN3 (claudin 3)
- EXT1 (exostosin glycosyltransferase 1)
- ITM2C (integral membrane protein 2C)
- WSB1 (WD repeat and SOCS box containing 1)
- IKZF1 (IKAROS family zinc finger 1)
- MEST (mesoderm specific transcript)
- SLC38A1 (solute carrier family 38 member 1)
- SYNJ2 (synaptojanin 2)
- XBP1 (X-box binding protein 1)
- TRIB3 (tribbles pseudokinase 3)
- CRELD2 (CRELD disulfide isomerase 2)
- IGLV2-23 (immunoglobulin lambda variable 2-23)
- MZB1 (marginal zone B and B1 cell specific protein)
- DNAJB9 (DnaJ heat shock protein family (Hsp40) member B9)
- HSPA6 (heat shock protein family A (Hsp70) member 6)
- HSPA2 (heat shock protein family A (Hsp70) member 2)
- LSR (lipolysis stimulated lipoprotein receptor)
- DIPK1A (divergent protein kinase domain 1A)
- HERPUD1 (homocysteine inducible ER protein with ubiquitin like domain 1)
- P4HA2 (prolyl 4-hydroxylase subunit alpha 2)
- DUSP1 (dual specificity phosphatase 1)
- ATF3 (activating transcription factor 3)
- MSMO1 (methylsterol monooxygenase 1)
- DNAJB1 (DnaJ heat shock protein family (Hsp40) member B1)
- MFAP5 (microfibril associated protein 5)
- YBX3 (Y-box binding protein 3)
- EIF5 (eukaryotic translation initiation factor 5)
- CXCL1 (C-X-C motif chemokine ligand 1)
- GUSBP11 (GUSB pseudogene 11)
- FXR1 (FMR1 autosomal homolog 1)
- SST (somatostatin)
- KIF14 (kinesin family member 14)
- HMGCS1 (3-hydroxy-3-methylglutaryl-CoA synthase 1)
- IGLJ3 (immunoglobulin lambda joining 3)
- AARS1 (alanyl-tRNA synthetase 1)
- SPOCK1 (SPARC (osteonectin), cwcv and kazal like domains proteoglycan 1)
- CHST2 (carbohydrate sulfotransferase 2)
- HSPH1 (heat shock protein family H (Hsp110) member 1)
- IGKV4-1 (immunoglobulin kappa variable 4-1)
- ST18 (ST18 C2H2C-type zinc finger transcription factor)
- ANGPTL4 (angiopoietin like 4)
- HSPA5 (heat shock protein family A (Hsp70) member 5)
- RHOC (ras homolog family member C)
- KRT19 (keratin 19)
- AMDHD2 (amidohydrolase domain containing 2)
- INSIG1 (insulin induced gene 1)
- BGN (biglycan)
- CP (ceruloplasmin)
- TPD52L2 (TPD52 like 2)
- DDIT3 (DNA damage inducible transcript 3)
- HOXD1 (homeobox D1)
- HMOX1 (heme oxygenase 1)
- PAPSS2 (3'-phosphoadenosine 5'-phosphosulfate synthase 2)
- DDIT4 (DNA damage inducible transcript 4)
- ANPEP (alanyl aminopeptidase, membrane)
- ARG2 (arginase 2)
- HSP90AA1 (heat shock protein 90 alpha family class A member 1)
- GNAS (GNAS complex locus)
- WIPI1 (WD repeat domain, phosphoinositide interacting 1)
- HSP90B1 (heat shock protein 90 beta family member 1)
- HPCAL1 (hippocalcin like 1)
- VEGFA (vascular endothelial growth factor A)
- SOD2 (superoxide dismutase 2)
- MAP7 (microtubule associated protein 7)

Decreased expression (82):
ABAT, ACACB, ADARB1, ADCY1, ADRB2, AHNAK, BASP1, BCHE, BEX1, C1orf116, C7, CCND2, CES1, CHSY1, CILP, COL4A5, COL4A6, CPM, CTSG, CYP2E1, DACH1, DDX3Y, DNAJC12, ESR1, FBLN1,
FBXO11, FLRT2, GASK1B, GNB5, GPM6A, GSTM3, GSTP1, HAL, HLA-DQA1, HOPX, HPGD, ID4, IGF1, IGFBP7, IL1RN, IRS1, ITGB3, ITPR1, JARID2, KIF5C, KRT14, KRT5, LGALS1, LPL, LRRC17,
MAGEA6, MAMLD1, METRN, MGLL, MMP12, MS4A1, MYC, NAT1, NOTCH2, NT5DC2, PLAT, PODXL, PRKAR2B, RERE, RGS5, RHOBTB3, SERPINB2, SERPINB5, SFRP1, SLC39A6, SNRPE, SORD, SRC, SRGN, SRPX,
TBC1D9, TCN1, TFF1, TGFBR2, TLR4, USP7, ZNF185
